# BRD-K46056750_AZD-7762_HS578T_3_h_1.11_um

Organism: Homo sapiens
Source: Harmonizome dataset LINCS L1000 CMAP Signatures of Differentially Expressed Genes for Small Molecules
Set type: small molecule perturbation
Association: gene-small molecule associations by differential expression of gene following small molecule perturbation
Measurement: gene expression by L1000 assay

Increased expression (22):
- 1060P11.3
- CCND2 (cyclin D2)
- DDX3Y (DEAD-box helicase 3 Y-linked)
- EIF1AY (eukaryotic translation initiation factor 1A Y-linked)
- EPHA3 (EPH receptor A3)
- IGHM (immunoglobulin heavy constant mu)
- IKBKE (inhibitor of nuclear factor kappa B kinase subunit epsilon)
- ITGBL1 (integrin subunit beta like 1)
- ITM2A (integral membrane protein 2A)
- KDM5D (lysine demethylase 5D)
- KIF5C (kinesin family member 5C)
- LCN2 (lipocalin 2)
- LTBP2 (latent transforming growth factor beta binding protein 2)
- LUM (lumican)
- MOXD1 (monooxygenase DBH like 1)
- MYB (MYB proto-oncogene, transcription factor)
- PTCH1 (patched 1)
- SAP30 (Sin3A associated protein 30)
- SIK1 (salt inducible kinase 1)
- SOCS2 (suppressor of cytokine signaling 2)
- TRIM2 (tripartite motif containing 2)
- TSPAN8 (tetraspanin 8)

Decreased expression (41):
H1-0, SOX9, EDN1, CCN1, HHEX, FST, MAFF, GJA1, XIST, SLC7A11, ISG15, SAMD4A, PHLDA1, MAFB, DUSP6, SCG2, DCK, FOSL1, PLK2, CXCL12, IGFBP5, PRKACB, DLD, MYBPC1, THBS1,
CD200, SERPINB2, F2RL1, EEF1A2, ANPEP, VCAN, HSPA1A, IER3, CA2, MX1, MAP7, EIF2S3, CXCL14, GADD45A, RPF1, ARHGAP29
